Gene set: CRCGN008_HEPG2_24H:E15
Species: Homo sapiens
Database: Harmonizome dataset Carcinogenome Chemical Perturbation Carcinogenicity Signatures
Description: diphenyl-p-phenylenediamine 9.95 um perturbation at 24 h in HEPG2 (Carcinogenome)
Set type: small molecule perturbation
Association: gene-small molecule perturbation associations by differential expression of gene following small molecule perturbation
Measurement: gene expression by L1000 assay

Increased expression (96):
- BPHL (biphenyl hydrolase like)
- NUDT9 (nudix hydrolase 9)
- E2F2 (E2F transcription factor 2)
- ABCC5 (ATP binding cassette subfamily C member 5)
- BZW2 (basic leucine zipper and W2 domains 2)
- NR3C1 (nuclear receptor subfamily 3 group C member 1)
- CHMP6 (charged multivesicular body protein 6)
- NR1H2 (nuclear receptor subfamily 1 group H member 2)
- LOC122526780 (uncharacterized LOC122526780)
- SNAP25 (synaptosome associated protein 25)
- PAF1 (PAF1 component of Paf1/RNA polymerase II complex)
- WDR7 (WD repeat domain 7)
- NUCB2 (nucleobindin 2)
- CD40 (CD40 molecule)
- ANO1 (anoctamin 1)
- MAP7 (microtubule associated protein 7)
- JADE2 (jade family PHD finger 2)
- NOSIP (nitric oxide synthase interacting protein)
- PIPOX (pipecolic acid and sarcosine oxidase)
- MAP3K4 (mitogen-activated protein kinase kinase kinase 4)
- BAAT (bile acid-CoA:amino acid N-acyltransferase)
- SRC (SRC proto-oncogene, non-receptor tyrosine kinase)
- CDC25B (cell division cycle 25B)
- GADD45G (growth arrest and DNA damage inducible gamma)
- RBFA (ribosome binding factor A)
- QDPR (quinoid dihydropteridine reductase)
- R3HCC1 (R3H domain and coiled-coil containing 1)
- ADH5 (alcohol dehydrogenase 5 (class III), chi polypeptide)
- HAX1 (HCLS1 associated protein X-1)
- ACSM5 (acyl-CoA synthetase medium chain family member 5)
- SIRT2 (sirtuin 2)
- EXO1 (exonuclease 1)
- FOXE1 (forkhead box E1)
- HAAO (3-hydroxyanthranilate 3,4-dioxygenase)
- CYCS (cytochrome c, somatic)
- SARS2 (seryl-tRNA synthetase 2, mitochondrial)
- EHHADH (enoyl-CoA hydratase and 3-hydroxyacyl CoA dehydrogenase)
- SUSD4 (sushi domain containing 4)
- SH3BP4 (SH3 domain binding protein 4)
- GATA4 (GATA binding protein 4)
- GLI1 (GLI family zinc finger 1)
- MAPKAPK5 (MAPK activated protein kinase 5)
- S100A2 (S100 calcium binding protein A2)
- HPX (hemopexin)
- FXR2 (FMR1 autosomal homolog 2)
- RAB1B (RAB1B, member RAS oncogene family)
- FTCD (formimidoyltransferase cyclodeaminase)
- PHF1 (PHD finger protein 1)
- NAXD (NAD(P)HX dehydratase)
- AP3S1 (adaptor related protein complex 3 subunit sigma 1)
- SLC3A2 (solute carrier family 3 member 2)
- SHARPIN (SHANK associated RH domain interactor)
- SSR2 (signal sequence receptor subunit 2)
- DNA2 (DNA replication helicase/nuclease 2)
- STUB1 (STIP1 homology and U-box containing protein 1)
- SLC17A1 (solute carrier family 17 member 1)
- TRMT2A (tRNA methyltransferase 2A)
- EGLN2 (egl-9 family hypoxia inducible factor 2)
- CCNF (cyclin F)
- RNF5 (ring finger protein 5)
- ZBTB7B (zinc finger and BTB domain containing 7B)
- GNA15 (G protein subunit alpha 15)
- CUEDC2 (CUE domain containing 2)
- SKA1 (spindle and kinetochore associated complex subunit 1)
- CDC45 (cell division cycle 45)
- AAAS (aladin WD repeat nucleoporin)
- DXO (decapping exoribonuclease)
- TRIM13 (tripartite motif containing 13)
- ABCB6 (ATP binding cassette subfamily B member 6 (LAN blood group))
- EZH2 (enhancer of zeste 2 polycomb repressive complex 2 subunit)
- MRM1 (mitochondrial rRNA methyltransferase 1)
- SIPA1L3 (signal induced proliferation associated 1 like 3)
- ABCB11 (ATP binding cassette subfamily B member 11)
- RAP1GDS1 (Rap1 GTPase-GDP dissociation stimulator 1)
- ALAS1 (5'-aminolevulinate synthase 1)
- GSTO1 (glutathione S-transferase omega 1)
- WDTC1 (WD and tetratricopeptide repeats 1)
- MYBL2 (MYB proto-oncogene like 2)
- DMAC2 (distal membrane arm assembly component 2)
- CWF19L1 (CWF19 like cell cycle control factor 1)
- SLC17A4 (solute carrier family 17 member 4)
- ARHGEF28 (Rho guanine nucleotide exchange factor 28)
- ZNF692 (zinc finger protein 692)
- UPB1 (beta-ureidopropionase 1)
- MAT1A (methionine adenosyltransferase 1A)
- LRBA (LPS responsive beige-like anchor protein)
- FBXO2 (F-box protein 2)
- USF2 (upstream transcription factor 2, c-fos interacting)
- NR1I3 (nuclear receptor subfamily 1 group I member 3)
- MAP3K19 (mitogen-activated protein kinase kinase kinase 19)
- EVL (Enah/Vasp-like)
- CERS2 (ceramide synthase 2)
- SLC2A2 (solute carrier family 2 member 2)
- GOLIM4 (golgi integral membrane protein 4)
- TBC1D8B (TBC1 domain family member 8B)
- PAPSS1 (3'-phosphoadenosine 5'-phosphosulfate synthase 1)

Decreased expression (59):
CDC20 DNM1L LDHD CCNB2 CNDP2 SLC35F2 PCNA IARS2 GOLT1B DHRS7 FASTKD5 ADI1 YARS2 LOC124907782 RPIA FABP5 GNAS RFC2 PEG10 SYNGAP1 HMG20B PKIG CMAS NGRN SCAND1
BMAL2 RGS2 F13A1 LYVE1 ERGIC2 ELOVL1 TXNDC9 HMGCS1 TNMD SAP130 IGF2BP2 MED21 RESF1 ITIH5 UNC50 CDCA8 HMGCR NT5E LSM5 PRUNE2 UBE2E3 FCGR2A AGO2 GYPC PRRX1
CTSG BCAP29 A2M MOB4 KIF2A SINHCAF AGPS CASP7 NEO1
